Cadmium dichloride 24947 rat GSE31503 sample 3281
Rattus norvegicus, Enrichr library Drug Perturbations from GEO

Study: GSE31503
Set type: genes differentially expressed after treatment with a drug or compound
Resource: http://www.ncbi.nlm.nih.gov/geo/

Up-regulated or higher (331):
Slfn2, Nrg4, Cyp2t1, Emp1, Mycl, Zdhhc13, Frk, Bhlhe41, Hmgcs2, Zfp772, Hebp1, Tceal3, Klf1, Trim34, Ampd1, Dnaja1, Timp2, Chrac1, Rps13, Dusp26, Plcl1, Wasf1, Snx16, Gadd45b, Tspo,
Cyp4a3, Myl11, Ifngr2, Tmem198b, Ano10, Slc38a4, Crim1, Rfxank, Plk2, Fam43a, Tmem106a, Galnt10, Rbm4, Zfp511, Gprc5a, Slc30a2, Mdm2, Anxa8, Tnp1, Plekhg2, Zfat, Plat, Slc41a3, Yipf2, Slc22a5,
LOC100910973, Ankrd13d, Rnase4, Pdp1, Klk1c8, Csrp1, S100a6, Hspa1a, Mturn, Arhgap39, Paqr8, Rpe65, Cdk17, Ccn2, Piga, Pvr, Krt19, Rhoh, Stxbp3, Simc1, Apol3l1, Jun, Epha2, Cyp2b2, Mterf2,
Cyp7b1, Pcnx4, Taf1b, G2e3, Fam209a, Myod1, Entpd1, Clns1a, Itih4, Gbp2, Ampd3, Slc23a4, Ccng1, Nat8b, Ogfod2, Myom1, Aptx, Mien1, Bcl2l12, Mmp13, Med21, Csrnp1, Igfbpl1, Prkca, Kif7,
Dennd5a, Ypel5, Tbc1d10c, Fat1, Dnajb1, Hsph1, Rnase1, Disp2, Id3, Serpina3n, Cnot1, Hsd17b3, Zfp27, Tuba8, Ube2o, Ube2w, Loxl2, Acot4, Dcbld2, Ints2, Mx1, Dusp18, Boc, Gpr84, Rad51c,
Slc7a6, Eci2, Ly6i, Gpr85, Pphln1, Slc35a5, Mt1a, Pbxip1, Serpina3l, Tdrp, LOC501091, Matcap1, Frs2, Cenpi, Atf3, Or1e31, Sall2, Bag3, Slc27a5, Nabp1, Ppp1r13b, Zfp322a, Sufu, Tacc2, Slc2a2,
C8h11orf71, Slc30a1, Dzip1, Gadd45a, Cd14, Rp2, Riiad1, Itga1, Sult1d1, Exoc7, Guca2a, Fam76b, Cdkn2aip, Lcn2, Ces2c, Tmem140, Rad54l, Cttnbp2nl, Atxn7l1, S100pbp, LOC500013, Dtx3l, Mex3b, Dnm1l, Rnf19a,
Baalc, Apoa1, Adtrp, S100g, Pfkp, Clu, Sncg, Smpdl3b, Lats2, Greb1, Smarca1, C2, Crip2, Armcx2, Nat8f3, Dusp1, Zfp354a, C4h2orf42, Lgals3, Trim16, Prss36, Drd5, Psd3, Hmox1, Tor1b,
Oplah, Smim29, Hspa1b, Rex1bd, Smim3, Cited1, Vav3, Arl6ip6, Cpeb4, Tcp11l2, Gde1, Armcx5, Swt1, Ddah1, Slc12a6, Sytl3, Slc25a19, Mtmr7, Eri1, Lcnl, Barhl1, Zfp799, Stab2, Donson, Rab32,
Clcn5, Sapcd1, Mt2, Zfp518a, Zfp455, Spidr, Plcd4, Slc35f2, Gpr15lg, Klf10, Mfap3, Acyp2, Btg3, Dnajb9, Slc27a2, Atp6v0a4, Zswim6, Ltbp3, Zbtb41, Tifa, Alas1, Apobec1, C2h4orf46, Pinlyp, Dmxl2,
Slc15a3, Rit1, Sphk1, Gla, Slc6a14, Gtf2e1, Slc4a3, Capn3, LOC100362543, Plce1, Sat1, Ptpn3, Vwa1, Ppfibp2, Cabp4, Hamp, Erbb2, Onecut2, Acot12, Ap1s2, Plekhb1, Ahnak, Lyrm1, S100b, Gtpbp2,
Ctse, Tmed5, Frmd6, Emp2, Map3k20, Coa4, Dip2b, Grk5, Bdh2, Cpe, Sgca, P4ha1, Abhd2, Plp1, Chodl, Dnaja4, Prdm4, Cryab, Tor4a, Naa16, LOC690768, Fmo5, Zfand2a, Prtg, A2m,
Defb24, Erap1, Hrc, Dennd2c, Il18r1, Atp23, Guca2b, Mrps6, Rnd1, Mcub, Ly6g6c, Tsc22d1, Dgkq, Abca4, Zfp534l1, Bmp2k, Inhbb, Galnt14, Gfod2, Arhgap22, Clcn4, Pknox1, Purg, Vim, Dlat,
Ice2, LOC100364295, Il1r2, Eepd1, Tlr1, F3

Down-regulated or lower (269):
Dmd, Pik3r1, Sarnp, U2af1, C16h10orf71, Slc39a4, Bbs9, Qrich1, Tat, Max, Yars1, Cyp11a1, Sec31a, Pa2g4, Hnrnpf, Eif3a, Trpc6, Fam204a, Rbm25, Chst14, Crybb1, Immp2l, Slc22a1, Mia3, Vegfb,
Tlr8, Sult1c2, Cacng4, Tgm5, Ednrb, Cmpk2, Aldh1l2, Sult2a6, Fbl, Hspa4, C8b, Or5ak25, Cyp2s1, Col8a1, Serpina6, Acsm1, Azgp1, Fcer1g, Slc23a1, Swi5, Hnrnpul1, Spsb4, Ccn4, Slc75a1, Hs3st6,
Qpctl, Ptgr1, Sult1c2al1, Dmwd, Tbx19, Zfp580, Akr1d1, Scg3, HIST2H2AA3, Mrgbp, Rbis, Cyp2c6, C5l1, Nipsnap2, Tas1r3, Drc3, Tmem81, Tspyl5, Abcg5, Chrna6, Col3a1, Fgf3, Nucleolin, RGD1559600, Anp32b,
Csf2ra, Atf5, Maz, Rtn4rl1, Aldh1a7, Mug1, Sdccag8, Lsm5, Xpa, Pfkl, C2cd5, C8a, Cldn7, Vars1, Chrna5, Mapk14, Atf4, Cebpb, Grik5, Saxo4, Tmem176b, Haao, Nags, Cd300a, G4,
Morn5, Wfdc21, Ugt2b34, Ropn1l, Nr0b2, Grin2c, Or10g1b, Pla2g4b, Aldob, Atp12a, LOC100361467, Lrp5, Nenf, Eml2, Pik3c2g, Psat1, Ch25h, Col18a1, Ifit2, Hpdl, Rarres2, Cldn6, Gli1, Teddm3, Ttc22,
Samd4a, Otub2, Sall4, Snhg4, Ino80b, Cyb5r2, Rasal2, Pkm, Slc7a5, Gpx2, Tap2, Fn1, Trib3, Palld, Ccl4, Fbp1, Hpn, Smlr1, Dgke, Pagr1, Hrk, Trio, Cst12, Lactb, LOC100363014,
PMF31, Cth, Ogfr, Ccna1, Phgdh, Asns, Gjc1, Rfx4, St6galnac3, N4bp2l1, Slc39a2, Rrp15, Fam241a, Nxnl1, Ift81, Hmgn5b, Mrps35, Inhbe, Snrpd3, Tfap4, Ifrd1, Eif4ebp1, Hook1, Creg1, Zmynd10,
Slc7a11, Agl, Comtd1, Mthfd2, Igfbp4, Sh2d4a, Igsf8, Rbp4, Tsku, Onecut1, Hnrnpd, Igfbp2, Skida1, Ildr1, Pepf, Stab1, C1d, Larp6, Fetub, Nrros, Tmem176a, Gsta5, Psph, Prune2, Net1,
Lmo4, Sgk1, Sgce, Sfxn5, Apon, Ptges2, Klhl13, Pwwp2a, Eno2, Fut1, Jdp2, Eprs1, Gstcd, Birc7, Card9, Echdc3, Gars1, Ugt2b1, Mical3, Chmp4b, Gpnmb, Dhrsx, Slc1a5, Tnfrsf9, Zfp358,
Pck2, Dnaaf1, Dio3, Arhgef2, Snai1, Kng1, Fntb, Maml3, Ppm1g, Wwc1, Esyt3, Slc7a1, Ier2, Fmo1, Spata33, Cstdc1, Ckm, Tm4sf20, Trex2, Atp6v0a1, Vwf, Ccdc85b, Nfil3, Chac1, Rrs1,
Ybx3, Borcs6, Ppp2r2b, Extl1, Aspdh, Hao1, Pdzd4, Ackr4, Gys2, RGD1584021, Ugt2b7, Pzp2, Slc25a16, Arhgef1, Arhgef16, Gdf15, Ctf1, Ltbr, Ggact
